# UBB

Organism: Homo sapiens
Source: Harmonizome dataset CM4AI KOLF21J CRISPRi Gene Perturbation Atlas
Set type: gene perturbation
Association: gene-gene perturbation associations by differential expression of gene A following perturbation of gene B
Measurement: gene expression by RNA-seq

ubiquitin B. This gene encodes ubiquitin, one of the most conserved proteins known. Ubiquitin has a major role in targeting cellular proteins for degradation by the 26S proteosome. It is also involved in the maintenance of chromatin structure, the regulation of gene expression, and the stress response. Ubiquitin is synthesized as a precursor protein consisting of either polyubiquitin chains or a single ubiquitin moiety fused to an unrelated protein. This gene consists of three direct repeats of the ubiquitin coding sequence with no spacer sequence. Consequently, the protein is expressed as a polyubiquitin precursor with a final amino acid after the last repeat. An aberrant form of this protein has been detected in patients with Alzheimer's disease and Down syndrome. Pseudogenes of this gene are located on chromosomes 1, 2, 13, and 17. Alternative splicing results in multiple transcript variants. [provided by RefSeq, Aug 2013] (NCBI Entrez Gene Database, 7314)

Increased expression (215):
LAX1, OR10A4, OR10A2, SKOR1, SKOR2, OR2AG1, GJB5, LRRC56, AIFM3, TNFSF15, TNFSF14, CASP4, NR1H4, SCGN, IGFL2, OR52A5, CELF3, PPBP, MGAM2, PNMA5, FAM90A1, SIGLEC1, SLC30A2, OR1D2, ADAT3,
S100A3, PRAMEF1, SP9, CHRNB4, KRTAP5-7, TLDC2, F2, KCNE2, KCNE4, ADH1A, GABRA4, SSTR3, SLC5A11, TNFRSF9, PTGER3, ZNF556, GNAT3, BTBD16, ENPP6, OR56B2, CLDN14, GPR35, PKD2L1, SMLR1, RSPH4A,
TMPRSS4, IFIT1B, CYLC1, MT3, DEFB108B, H3-5, DEFB109B, SMIM45, CLEC20A, CFAP299, UBE2L5, CIROP, PLPP4, TAMALIN, FCMR, KHDC1L, CLEC6A, OR4N2, LIPF, LIPC, RS1, KLF17, HBA2, SLC22A16, GPR6,
NXPE1, TNFRSF19, UROC1, LTF, LTA, PCDHGC5, GDF6, GPR83, TAS1R1, CLDN22, PGC, GJA3, DKK4, DHH, TIGIT, BMX, HRCT1, C10orf120, PHOSPHO1, SMIM22, EGR4, FAM135B, OR13A1, HEMGN, ITGB6,
TPPP2, PCDHGB1, KL, LRCOL1, RSPH10B2, RGS13, SPANXC, NOX1, LCN1, SLC6A17, AKNAD1, HAMP, DRD4, C2CD4A, COX7B2, VWA3B, IL40, TBC1D26, NUTM2A, C17orf78, BCL2L15, C1orf105, POPDC2, KCNA5, FKBP1C,
MAGEC3, ZNF831, CD34, R3HDML, GOLGA8N, GOLGA8T, ITGBL1, ECM1, SOSTDC1, TGM5, OR56A4, SIGLEC15, RNF222, AQP1, FCRL1, GRAPL, TSPYL6, MAGEA12, NNMT, NT5DC4, CYP3A43, SLC6A20, SLC7A4, CCDC170, FMO1,
FXYD2, CD1D, ZKSCAN5, HSD17B7, KCNK2, SLC25A37, ELP4, PLIN2, RANGAP1, RREB1, NSFL1C, FSBP, ZNF250, MIER1, ITSN1, BATF3, FAM107A, ZNF534, TNR, YY2, TCAP, ZRSR2, ATP2A2, ZNF587, RHOJ,
PITPNM2, DDX3X, USP13, GMPPA, THOC2, GTPBP1, SSTR1, PGM5, NBPF1, THAP11, GALC, ATP9B, CRIP2, GRIN2C, TIAM2, MDP1, CHGA, ERV3-1-ZNF117, N4BP3, RNH1, CYB561D2, ZNF217, CD200R1L, SPOP, FABP3,
FMNL3, HMGXB3, CERK, FAM163B, OR1F1, CHCHD2, ESRP1, DGCR6, PACRGL, MMS19, GRM8, MAN2A2, DHDH, NOL4L, FST

Decreased expression (108):
- SLC6A18 (solute carrier family 6 member 18)
- PRSS36 (serine protease 36)
- ARHGAP15 (Rho GTPase activating protein 15)
- TRIM45 (tripartite motif containing 45)
- C1QL3 (complement C1q like 3)
- CCDC38 (coiled-coil domain containing 38)
- OTX1 (orthodenticle homeobox 1)
- RGS11 (regulator of G protein signaling 11)
- ADRB2 (adrenoceptor beta 2)
- CXCL1 (C-X-C motif chemokine ligand 1)
- PRSS53 (serine protease 53)
- ACTR8 (actin related protein 8)
- MMP21 (matrix metallopeptidase 21)
- UBB (ubiquitin B)
- CACNG6 (calcium voltage-gated channel auxiliary subunit gamma 6)
- JHY (junctional cadherin complex regulator)
- CLCF1 (cardiotrophin like cytokine factor 1)
- IRF7 (interferon regulatory factor 7)
- FAM229A (family with sequence similarity 229 member A)
- CCR6 (C-C motif chemokine receptor 6)
- GOLGA8M (golgin A8 family member M)
- HSD3B7 (hydroxy-delta-5-steroid dehydrogenase, 3 beta- and steroid delta-isomerase 7)
- STRC (stereocilin)
- PROKR1 (prokineticin receptor 1)
- CAPN3 (calpain 3)
- KLB (klotho beta)
- ADAP1 (ArfGAP with dual PH domains 1)
- PTH2 (parathyroid hormone 2)
- OR2AG2 (olfactory receptor family 2 subfamily AG member 2)
- NRROS (negative regulator of reactive oxygen species)
- TRPV3 (transient receptor potential cation channel subfamily V member 3)
- TRIM74 (tripartite motif containing 74)
- SPATA16 (spermatogenesis associated 16)
- GPX3 (glutathione peroxidase 3)
- COL23A1 (collagen type XXIII alpha 1 chain)
- FAM133B (family with sequence similarity 133 member B)
- EFCAB13 (EF-hand calcium binding domain 13)
- DLEC1 (DLEC1 cilia and flagella associated protein)
- SLC31A2 (solute carrier family 31 member 2)
- WDR45B (WD repeat domain 45B)
- ALDH2 (aldehyde dehydrogenase 2 family member)
- CCAR2 (cell cycle and apoptosis regulator 2)
- MAEA (macrophage erythroblast attacher, E3 ubiquitin ligase)
- CDCA7 (cell division cycle associated 7)
- VEZF1 (vascular endothelial zinc finger 1)
- SERTAD1 (SERTA domain containing 1)
- POLR2E (RNA polymerase II, I and III subunit E)
- BEST1 (bestrophin 1)
- CALHM6 (calcium homeostasis modulator family member 6)
- PDHB (pyruvate dehydrogenase E1 subunit beta)
- LIG3 (DNA ligase 3)
- WASF2 (WASP family member 2)
- PKHD1L1 (PKHD1 like 1)
- RFPL2 (ret finger protein like 2)
- FRMPD3 (FERM and PDZ domain containing 3)
- PRMT8 (protein arginine methyltransferase 8)
- ZNF823 (zinc finger protein 823)
- RBBP4 (RB binding protein 4, chromatin remodeling factor)
- ARL2 (ARF like GTPase 2)
- LEKR1 (leucine, glutamate and lysine rich 1)
- UPK1A (uroplakin 1A)
- SLFN5 (schlafen family member 5)
- DBI (diazepam binding inhibitor, acyl-CoA binding protein)
- HCK (HCK proto-oncogene, Src family tyrosine kinase)
- CCDC68 (coiled-coil domain containing 68)
- ZCCHC18 (zinc finger CCHC-type containing 18)
- C1RL (complement C1r subcomponent like)
- TSPAN10 (tetraspanin 10)
- NPTN (neuroplastin)
- POLR2A (RNA polymerase II subunit A)
- MIMS1 (mitochondrial inner membrane structural 1)
- G6PC3 (glucose-6-phosphatase catalytic subunit 3)
- NLGN2 (neuroligin 2)
- TMEM47 (transmembrane protein 47)
- PLBD1 (phospholipase B domain containing 1)
- MRPL33 (mitochondrial ribosomal protein L33)
- MRPS5 (mitochondrial ribosomal protein S5)
- KNSTRN (kinetochore localized astrin (SPAG5) binding protein)
- SGSM3 (small G protein signaling modulator 3)
- ERCC4 (ERCC excision repair 4, endonuclease catalytic subunit)
- UCP2 (uncoupling protein 2)
- SLIT2 (slit guidance ligand 2)
- ABI3 (ABI family member 3)
- SUSD5 (sushi domain containing 5)
- SFSWAP (splicing factor SWAP)
- ARHGAP11A (Rho GTPase activating protein 11A)
- ARHGEF7 (Rho guanine nucleotide exchange factor 7)
- SCUBE1 (signal peptide, CUB domain and EGF like domain containing 1)
- TBC1D12 (TBC1 domain family member 12)
- USP44 (ubiquitin specific peptidase 44)
- HAT1 (histone acetyltransferase 1)
- DUSP11 (dual specificity phosphatase 11)
- RUMY2 (RUMY family member 2)
- RET (ret proto-oncogene)
- IER5 (immediate early response 5)
- RRP8 (ribosomal RNA processing 8)
- ZBTB26 (zinc finger and BTB domain containing 26)
- PRSS12 (serine protease 12)
- ANAPC5 (anaphase promoting complex subunit 5)
- KIF7 (kinesin family member 7)
- GRPR (gastrin releasing peptide receptor)
- OBSCN (obscurin, cytoskeletal calmodulin and titin-interacting RhoGEF)
- DDIT4L (DNA damage inducible transcript 4 like)
- FAM24B (family with sequence similarity 24 member B)
- AKAP5 (A-kinase anchoring protein 5)
- ACTR5 (actin related protein 5)
- ACBD7 (acyl-CoA binding domain containing 7)
- CNOT11 (CCR4-NOT transcription complex subunit 11)
